GSE249544,GSE249637 8 V 2 TEMOZOLOMIDE HUMAN
Homo sapiens, Enrichr library RummaGEO DrugPerturbations 2025

Study: GSE249544, GSE249637
Set type: genes differentially expressed after treatment with a drug or compound
Resource: https://rummageo.com/

Down-regulated or lower (25):
NETO2, H3-3B, STT3B, USP7, SPG21, PTMS, SERPINH1, CKAP4, TRPM3, C12orf57, CCNI, ZNF423, EIF2AK2, PQBP1, SNAP47, BAX, NCAPD2, MTREX, FAM107B, YWHAH, TOB1, BEND7, CCND2, RANBP9, RGMA
